Organism: Homo sapiens
Source: Enrichr library RNAseq Automatic GEO Signatures Human
Set type: genes differentially expressed between conditions of a GEO RNA-seq study

Up-regulated or higher (250):
UHMK1, ZW10, FHIP2A, SCYL2, LUM, AP3S1, ARHGAP5, TMEM135, ARL8B, FOXN2, PSMA2, PPP3R1, CDH19, DECR1, SRI, UGT2B4, IBTK, NUP133, NKAPD1, MRPL19, MED13, HTATSF1, RPS6KA3, BKGD, ARHGAP42,
LRRC58, IDI1, SGMS2, MIER3, HMGCR, DPH3, GNPNAT1, CYP2C8, NUP37, PTP4A1, RNF13, RMDN1, TMEM98, RAPGEF2, MIGA1, MEIS1, ACAT1, SNX16, MBTPS2, EMB, COPB1, AGMO, NFIA, SEL1L, SCP2,
ATRNL1, HACD2, SSR1, ALB, SLC25A33, CPED1, DYRK2, ATP8A1, TRIAP1, ECT2, GPHRA, KIAA1586, TENT4B, GET1, SEPSECS, GMFB, ZNF770, ACSM3, ENPEP, CSTF1, ARRDC3, REST, LONRF1, AFM, USP12,
MTMR10, UGT2B7, PKIB, GPAM, TCF4, PCGF5, ETAA1, ATPAF1, SERINC1, FRRS1, HSD17B13, THUMPD3, PUM2, LEPROTL1, ENPP4, TMT1A, ARL6IP1, BCL10, ZBED6, LRRC40, RAD50, EIF4A2, CRLS1, UGP2, XPO1,
PANK1, CLPX, PIK3R1, GGCT, FARSB, PDS5B, SLCO1B1, NDUFB5, ONECUT2, PCNX4, NHLRC2, NDUFAB1, ENPP1, TLCD4, SLC35B3, VPS35, EML5, CPB2, DIS3, ABCD3, TIPRL, MMGT1, RNLS, ANKS4B, MPZL2,
TIGD2, UMAD1, KBTBD2, ACOX1, CPD, RBBP9, MMP16, SPTLC2, MRPL13, ACAP2, DNAJC13, ACADM, UCHL3, TPD52, CENPC, ABCA8, MGST1, ACTR2, HPS5, SPAG1, AK4, GTPBP10, ORC5, GDI2, VDAC2,
SH3BGRL2, MSMO1, ELOVL7, CERS6, CLDN12, CLTC, SMARCA1, LEPR, HMGCS1, KDSR, VPS50, ATP5F1E, KRR1, AP1G1, PRKAB2, UBE2K, HSD17B6, ZNF654, EIF3J, MZT1, PURB, RABL3, COQ3, SESN1, HMMR,
ELMOD2, ZNF148, MAPK8, SAMD5, FDX1, ARPP19, DDI2, FKTN, RAB5A, MET, F13B, DDX6, MOB1B, PSMD12, SPOPL, EIF5, AP3M1, GLO1, RIMOC1, ZNF808, RAMAC, COIL, LMBRD1, RAPGEF5, CD24,
ZNF600, BLOC1S2, HACL1, CTR9, PSME4, EHHADH, SLC38A4, FKBP3, WWP1, AADAC, TMEM170B, CYP51A1, ZNF189, TAF1B, SEC23A, ETF1, NUFIP2, FRS2, ERMP1, CXADR, MT-CO3, TGFBR1, UGT1A9, KLHL9, CD36,
MTTP, LIN54, GINM1, UBE3A, PGGT1B, SETD7, OCIAD1, BZW1, PLAA, COX7C, DNAJB9, GUF1, IARS2, TRAPPC11, LBR, AGFG1, MGAT4A, ZNF639, POSTN, BTBD16, NEK7, ETFA, CERT1, VWA8, AK3

Down-regulated or lower (250):
AACS, ABCC1, ABHD17A, ABTB2, AC004951.5, AC008074.1, ACTL10, AKAP8L, AL589743.1, ANAPC2, ANK1, ANKMY1, ANKRD13D, ANKRD16, ANKRD30BL, AP5Z1, APBA3, ARFGAP1, ARHGAP23, ARHGAP24, ARHGEF10L, ARID3B, ARMC5, ASPHD1, ATF4,
ATG4D, ATXN7L3, BAMBI, BANP, BAX, BBS5, BCO1, BMERB1, BMP1, BOP1, BRAT1, C22orf46P, CABLES2, CAMKK1, CAPN15, CBX2, CC2D1A, CCDC142, CCDC78, CDC37, CENPT, CEP131, CEP295NL, CHPF2, CIZ1,
CLASRP, CLIP2, CPSF4, CREBZF, CTD-2228K2.1, CX3CL1, CYTH2, DAAM2, DDA1, DENND6B, DIS3L2, DUS3L, DUSP28, DUX4L37, DUX4L50, DYNC2I2, E4F1, EDN2, EEF1D, ELOA2, EPHA2, EPN1, EVL, FAM20A, FCN1,
FEZF1, FLYWCH1, G6PD, GADD45B, GAGE2E, GGT8P, GOLGA2P7, GOSR2, GPATCH3, GPER1, GTF2F1, GTPBP1, H2AC18, HCG4P3, HECW1, HEXIM2, HGS, HIC2, HS6ST1, HSD11B2, HSD17B1, HSPBP1, IGFL1P1, INCA1, ING5,
INO80B, IRF3, KATNB1, KCTD17, KIF3C, KIFC3, KLC2, KREMEN2, LAMA5, LYSMD4, LZTR1, MAMDC4, MAMSTR, MAP3K14, MAPK11, MAST2, MED26, MEIS2, MEIS3, MICALL1, MIGA2, MLPH, MRPL23, MRPS11, MS4A4E,
MSC, MTHFR, MXD4, NARF, NELFA, NEURL2, NFKBIB, NFKBIZ, NGEF, NGF, NMRAL1, NOP2, NT5C, NUDT14, NUS1P1, NXN, ODF2, PACS2, PACSIN2, PACSIN3, PCDHGA5, PDLIM7, PHF12, PHLDA3, PHLDB3,
PHRF1, PICK1, PIGZ, PLEKHG3, PPAN, PPM1F, PRAG1, PRELID3A, PRRT2, PRSS53, PXN, QRICH2, RAB35, RAB37, RAB4B, RABL6, RBCK1, RBPMS, RGPD1, RING1, RNF103-CHMP3, RNF31, RNF44, RP11-1023L17.2, RP11-1275J23.3,
RP11-1277A3.2, RP11-307N16.6, RP11-460E7.8, RP11-467J12.4, RP11-613M10.8, RP4-539M6.19, RRS1, RTEL1, SDCBP2, SDHAP3, SEMA4C, SENP3, SIRT7, SLC22A20P, SLC25A42, SLC34A3, SLC6A16, SLC75A1, SMAD3, SMARCD3, SMG5, SNRNP70, SPATA33, SPRYD4, SPSB2,
SPSB3, STK25, SYT17, TAF6, TAFAZZIN, TANC1, TANGO2, TCF7, TFAP2A, TFPT, TGFBI, THOC5, THTPA, TJAP1, TMEM132A, TMEM259, TMEM63A, TMEM79, TNIP2, TNRC6C, TNXA, TOP3B, TRAPPC14, TRIM11, TRIP10,
TRMT2A, TRMT61A, TRPT1, TSSC2, TTLL6, TUBGCP2, UBTD1, UCN, VENTXP5, VGF, VPS9D1, WHRN, ZBTB17, ZFP91-CNTF, ZFTRAF1, ZFYVE27, ZGPAT, ZIC1, ZNF133, ZNF32, ZNF324, ZNF497, ZNF646, ZNF696, ZNF750

Gene list: Isoxaflutole Quizalofop-P-Ethyl Mesotrione Heparg GSE114573 3
Study: GSE114573
